# CPC010 MCF7 24H-BRD-K51155404-10.0

Organism: Homo sapiens
Source: Enrichr library LINCS L1000 Chem Pert
Set type: genes differentially expressed after treatment with a drug or compound
Resource: https://clue.io/

Up-regulated or higher (45):
- SYNGR3 (synaptogyrin 3)
- EDEM2 (ER degradation enhancing alpha-mannosidase like protein 2)
- CEP104 (centrosomal protein 104)
- THRA (thyroid hormone receptor alpha)
- DDX31 (DEAD-box helicase 31)
- PKLR (pyruvate kinase L/R)
- DYRK2 (dual specificity tyrosine phosphorylation regulated kinase 2)
- AMDHD2 (amidohydrolase domain containing 2)
- ENPP1 (ectonucleotide pyrophosphatase/phosphodiesterase 1)
- LMO4 (LIM domain only 4)
- ERGIC3 (ERGIC and golgi 3)
- DLEC1 (DLEC1 cilia and flagella associated protein)
- ALOX5AP (arachidonate 5-lipoxygenase activating protein)
- PECR (peroxisomal trans-2-enoyl-CoA reductase)
- ASCC3 (activating signal cointegrator 1 complex subunit 3)
- METTL4 (methyltransferase 4, N6-adenosine)
- MAPKBP1 (mitogen-activated protein kinase binding protein 1)
- PDGFRL (platelet derived growth factor receptor like)
- ADA (adenosine deaminase)
- DTL (denticleless E3 ubiquitin protein ligase adapter)
- CAPRIN1 (cell cycle associated protein 1)
- PPIG (peptidylprolyl isomerase G)
- KCNK5 (potassium two pore domain channel subfamily K member 5)
- APIP (APAF1 interacting protein)
- CALY (calcyon neuron specific vesicular protein)
- RNF34 (ring finger protein 34)
- ATAD2 (ATPase family AAA domain containing 2)
- RAD50 (RAD50 double strand break repair protein)
- NRSN2 (neurensin 2)
- BMP2 (bone morphogenetic protein 2)
- EXOC1 (exocyst complex component 1)
- CD40 (CD40 molecule)
- KCND3 (potassium voltage-gated channel subfamily D member 3)
- RPAP1 (RNA polymerase II associated protein 1)
- USP14 (ubiquitin specific peptidase 14)
- CREB1 (cAMP responsive element binding protein 1)
- EI24 (EI24 autophagy associated transmembrane protein)
- H2BC4 (H2B clustered histone 4)
- ALDH3A1 (aldehyde dehydrogenase 3 family member A1)
- TAF1A (TATA-box binding protein associated factor, RNA polymerase I subunit A)
- PNP (purine nucleoside phosphorylase)
- ALDH3A2 (aldehyde dehydrogenase 3 family member A2)
- AHR (aryl hydrocarbon receptor)
- GAR1 (GAR1 ribonucleoprotein)
- CEP85 (centrosomal protein 85)

Down-regulated or lower (18):
- AMD1 (adenosylmethionine decarboxylase 1)
- ANKRD2 (ankyrin repeat domain 2)
- ATP6V1D (ATPase H+ transporting V1 subunit D)
- BRD3OS (BRD3 opposite strand)
- CDC16 (cell division cycle 16)
- CDC40 (cell division cycle 40)
- CES3 (carboxylesterase 3)
- DFFB (DNA fragmentation factor subunit beta)
- LAGE3 (L antigen family member 3)
- LINC01565 (long independently transcribed non-coding RNA 1565)
- MARS1 (methionyl-tRNA synthetase 1)
- NFIB (nuclear factor I B)
- POP4 (POP4 ribonuclease P/MRP subunit)
- RAB31 (RAB31, member RAS oncogene family)
- STAT5B (signal transducer and activator of transcription 5B)
- TAFAZZIN (tafazzin, phospholipid-lysophospholipid transacylase)
- TCERG1 (transcription elongation regulator 1)
- ZNF10 (zinc finger protein 10)
